Silenced gene: TXNDC9
Species: Homo sapiens
Database: CM4AI KOLF21J CRISPRi Gene Perturbation Atlas, Harmonizome

Up-regulated genes (273):
ABCC10, ACRBP, ADAM29, ADAMTS18, AGBL4, AHSG, AIF1L, ALKAL1, ALX4, ANKRD22, ANKRD33, ANKRD7, AP2A1, APCDD1L, APOA1, APOB, APOL4, ARGFX, ARHGAP20, ARMCX5-GPRASP2, ASB12, ASCL2, ASIC1, ATN1, ATP5PD,
ATXN10, BAHCC1, BCL3, BCO1, BHLHE40, BIRC3, BRD3, C13orf46, C19orf44, CALHM2, CALHM5, CAMK2A, CAMSAP1, CAPS, CCDC154, CD80, CDKL3, CES4A, CHN2, CHRNA10, CLCF1, CLEC4A, CMTM2, CNR2, CNTF,
COPS7B, CROT, CRX, CRYBB2, CTTNBP2NL, CYP2E1, CYP2S1, DAW1, DBH, DCAF12L1, DCAF12L2, DDIT3, DEFB106B, DEPP1, DERPC, DLL4, DMBX1, DYRK4, EFCAB10, EFCC1, EID1, ELP3, EMP1, ERVH48-1, ETV1,
EXOC3L2, EXOC3L4, FAM240C, FAM24B, FAM89A, FBXO47, FCRL5, FIMP1, FLACC1, FLI1, FLVCR1, FOXK2, FOXP2, FRMD7, FSIP1, GABRG1, GCLM, GDNF, GGN, GIPC3, GMNC, GP1BA, GPNMB, GPR12, GRID1,
GVQW3, GYPE, H3-7, HAO2, HAVCR1, HES2, HRG, HSD17B1, HTD2, HTR1B, HTR1E, HTR3C, ICAM4, IGLL1, IL18, ILRUN, INCA1, INSYN1, ITGA10, ITGB4, KCNE1, KCNH3, KCNJ12, KISS1, KLK7,
KPNA7, LCNL1, LGALS2, LGI1, LIMS4, LINC02798, LIX1, LMOD3, LOXHD1, LRG1, LRRC31, LRRTM2, LTB, LY6L, MAEL, MAPK1, MFSD6L, MIXL1, MLIP, MMP12, MRC1, MRI1, MRO, MROH5, MROH7,
MRPS16, MSX1, MTMR11, MYOCOS, NCAPG2, NDRG1, NDUFS3, NELL1, NFX1, NSRP1, NT5C2, NUDT11, NUTM2F, OCIAD2, OPRK1, OR52N2, OR5A1, OR5H6, OTOF, PCDH20, PCDHGC5, PCP4L1, PDCD1LG2, PGAM2, PGF,
PHYHIPL, PLVAP, PNPLA1, POFUT3, PRDM1, PRM1, PRR18, PRSS41, PRTN3, PTGER3, PTGFR, PTGS1, PVALEF, RAB3IL1, RAD21L1, RASL10B, RASL11A, RECK, REPIN1, RIBC2, RLF, RPL26, RPRD1B, RSPH10B, RUFY1,
RUSC1, SAAL1, SACK1A, SAMD15, SBSN, SEC61G, SEL1L2, SH2D6, SHD, SIDT1, SLC10A4, SLC16A8, SLC22A1, SLC22A13, SLC22A14, SLC25A27, SLC28A1, SLC38A3, SLC46A1, SLC5A6, SLC6A4, SMARCA1, SMIM17, SMIM7, SOX7,
SP5, SPACDR, SPDYE6, SPEF1, SPMIP11, SRD5A2, SRL, SRRT, STOML1, STRC, STX3, SYN3, TBC1D3I, TFAP2E, TGM1, TIGIT, TM4SF19, TM4SF20, TMEM176B, TMEM238L, TMEM79, TMPPE, TNN, TREH, TRIM17,
TRPV3, TSPAN19, TSR3, TTC16, TTC36, TTLL10, TTLL2, TUBB8, VCX3B, VN1R2, WDFY4, WDR45B, WFDC13, WIZ, ZBED6, ZKSCAN1, ZNF263, ZNF333, ZNF467, ZNF573, ZNF701, ZNF76, ZNF843
